Organism: Homo sapiens
Source: Harmonizome dataset LINCS L1000 CMAP Chemical Perturbation Consensus Signatures
Set type: small molecule perturbation
Association: gene-small molecule associations by differential expression of gene following small molecule perturbation
Measurement: gene expression by L1000 assay

Increased expression (195):
KDM5A, PRSS23, CSNK2A2, BAMBI, URGCP, CNNM4, STX3, IP6K2, ZNF768, SLC24A3, KCNE4, SMARCD2, FOXO3, BRAF, THAP9-AS1, ZNF211, PMM1, SVEP1, UBE4A, IL17RB, RORA, GARS1, CEACAM1, ASAH1, SEPHS2,
ESR1, PLEKHM1, ASMTL, HSPB8, CENPU, ZNF419, ICAM5, CHIA, KLHDC10, PCTP, WIPI2, ZSWIM8, SLC25A38, PCMT1, KLHL24, RND1, KATNA1, RAP1GAP, CSRNP2, TRIM66, ZNF304, FUCA1, PLEKHO2, MYCBP2, TRIM38,
KIF3A, ZNF264, ZNF606, SEC24C, CSPP1, CHST12, BRD8, WIF1, PTN, IFI27, GGNBP2, GM2A, STK17A, USP20, DCAF11, ZFYVE9, DHX8, CAMLG, PLLP, BACH2, ETFDH, PARN, CDK19, SEMA5A, TAX1BP1,
WIPI1, TKTL1, IP6K1, CCNG2, CYFIP2, PIK3R3, ADGRG2, PACSIN2, TRANK1, IL6R, SEMA4C, TFIP11, INTS6, MUL1, THAP3, WIPF2, OTUD3, RETREG3, CLUHP3, BNIP3, TPST1, PRDM10, PPFIA3, ST7, TRIM62,
INSIG1, FAXDC2, MTFR1, MAN2A2, AMFR, EIF1B, PLCG2, TMEM62, VPS41, RRAGC, YPEL1, DHCR24, TRAK2, GPER1, TUT7, RSRP1, CYP11B2, GATA3, ATOX1, TST, NSF, ERCC3, CHCHD7, FYCO1, UPP1,
CHD8, CLDN10, GATA2, GMPR, NUDCD3, ABCC5, C21orf91, GP1BA, BPGM, SLC6A12, TBK1, SAMM50, HECA, DAPP1, ALOX12, FKBP6, CFI, SETD2, VPS26A, ZNF671, P4HA2, CTNNBL1, ZBTB5, HLA-DOB, REN,
SAT1, GRAMD1C, SASH1, CDH3, RALA, CDC34, MX1, MCM3AP, NECAB3, HERC5, PGR, PAK3, CCL20, VWA5A, TRAPPC6A, HERC6, LPGAT1, DUSP14, SLC26A6, SEC24A, CCDC28A, PRKCZ, CDK13, CILP, IL1R1,
CARMIL1, MKRN1, SLC35D2, CADPS2, KIAA0753, FLRT1, RNF144A, SYNJ1, SPATA2, MYD88, LMAN2, GOLGA8H, ANKMY2, HDC, ATP1B1, ADCK2, RAI2, CCDC186, LCMT1, IGF1

Decreased expression (269):
DLGAP5, NREP, ZMYND11, PHACTR2, FOXD1, PRR16, TRDMT1, SLC29A1, IGFBP4, DSG2, TP53, CACNA2D1, MMACHC, WSB2, PTPRJ, BANF1, OTUD7B, SERBP1, PMF1, TNNI3K, LPO, LCT, GNG4, UCK2, LINC00939,
SMYD2, MUC7, TSR1, CDC123, HAPLN1, MAK16, JUNB, ROCK2, UBIAD1, COL8A1, IPO5, POGK, KCNC4, PPP1R14B, KLHDC3, SMAD4, MLLT11, PXDN, RARA, PLEKHA2, RNF138, PIAS2, TBC1D29P, HTR7P1, SMR3A,
PRPS1, COL4A2, KRT35, FTSJ1, MTMR2, KRT12, EDIL3, NHERF2, SMAD9, ZEB1, TPM4, SCMH1, ELAC1, PAFAH1B1, RBBP9, ALG8, CAMKMT, PTPN12, PRB4, PFN1, TBR1, MINDY3, FZD7, NUP160, ODAM,
TCP10L3, METTL8, SRP72, NEUROD4, SREK1, PTCH2, SS18, TNFAIP1, ZNF614, TSEN2, COL4A1, S100A7, NNT, RAD51D, HTR1D, EXOC5, RASA1, DOCK6, NIP7, ORC2, RPS6KA4, MRPL19, PRR4, GRWD1, LRRC75B,
PDE11A, ZC4H2, IREB2, NACA2, DDX31, AKT3, CNTNAP2, ZXDB, SUPT3H, PJA1, DPYD, SEPHS1, GABRG2, FKRP, MAPKAP1, DARS1, KRTAP1-1, TMEM185B, KCNB2, PACS1, LMO1, ECHDC1, FOXE1, FPGS, MXRA8,
CNBP, TRIM16, KLHDC8A, GCGR, PRKN, PKM, PFN2, PTPRZ1, CCDC90B, CAAP1, TAF7L, BDNF, STAG1, MAGEC3, EXOC2, RAD50, FEZF2, PTPN9, VANGL1, GNAT2, SLC2A4RG, MUSK, NR1I2, RSPH6A, XRCC4,
HTR7, NTF3, GRB14, AP1S2, MRGBP, SENP3, RO60, SMR3B, TEX13A, EHMT1, SDR39U1, MRPL9, RYK, UBE2NL, PBOV1, ACADL, DDX51, GLIPR1, METTL16, CDH8, MSI1, DCAF17, PCDHGA1, YWHAH, ESRRB,
NECTIN3, XRCC5, CYP2C19, HRH4, TOR4A, SERPINE1, CHRNB3, ADRB1, HCRTR1, USP49, FOXRED2, SYDE1, USP7, SH2D4A, TAF1B, CRX, ASB9, QTGAL, PPM1E, TRIM3, CNPY3, MYBBP1A, WDR12, PRDM9, IL1RAPL2,
NUBP1, EXOSC2, LINC01963, EN1, ATP11B, MTMR8, MTMR7, HES1, GIP, HBE1, TSPAN2, C5AR2, GSTM1, HTR1F, DENND4A, WDR74, LOC100130331, CHRM3, SLC22A3, AKR1C4, RSL1D1, ARMCX4, SRR, UBA2, NEUROD1,
DDC, CDHR1, ARRB1, GSTM4, CYP2R1, GLRA1, CMA1, PRB3, SYNCRIP, RBMS3, KRT37, ARHGAP12, UTS2, BPY2, GABRR2, USP27X, UBAP2L, NELFCD, ESRRG, HDGFL3, FERMT1, CTNNA3, HMGA2, STRN4, RASA3,
LSM14B, KCTD15, LRIT1, HOXD12, PDSS1, ENSA, UBE2E3, ANP32A, RAB3B, F2RL3, FANCL, CORO2B, UBE2K, SPRYD7, KIF11, LAG3, FGF12, GLP2R, B4GALT6

Gene set: BRD-K85722065
